Organism: Homo sapiens
Source: Enrichr library LINCS L1000 Chem Pert
Set type: genes differentially expressed after treatment with a drug or compound
Resource: https://clue.io/

Up-regulated or higher (84):
- ADD3 (adducin 3)
- ASS1 (argininosuccinate synthase 1)
- ATP2B1 (ATPase plasma membrane Ca2+ transporting 1)
- BHLHE41 (basic helix-loop-helix family member e41)
- CAV1 (caveolin 1)
- CCDC85B (coiled-coil domain containing 85B)
- CDH17 (cadherin 17)
- CHI3L1 (chitinase 3 like 1)
- CHST11 (carbohydrate sulfotransferase 11)
- COL9A2 (collagen type IX alpha 2 chain)
- CXADR (CXADR cell adhesion molecule)
- CYBA (cytochrome b-245 alpha chain)
- CYP3A5 (cytochrome P450 family 3 subfamily A member 5)
- DKK3 (dickkopf Wnt signaling pathway inhibitor 3)
- ETV5 (ETS variant transcription factor 5)
- FAM117A (family with sequence similarity 117 member A)
- FCGBP (Fc gamma binding protein)
- FEZ1 (fasciculation and elongation protein zeta 1)
- FKBP1B (FKBP prolyl isomerase 1B)
- FYN (FYN proto-oncogene, Src family tyrosine kinase)
- G0S2 (G0/G1 switch 2)
- GPM6B (glycoprotein M6B)
- GPRC5B (G protein-coupled receptor class C group 5 member B)
- GPRC5C (G protein-coupled receptor class C group 5 member C)
- GSDMB (gasdermin B)
- H1-2 (H1.2 linker histone, cluster member)
- H2AC6 (H2A clustered histone 6)
- H2BC12 (H2B clustered histone 12)
- H2BC12L (H2B clustered histone 12 like)
- H2BC5 (H2B clustered histone 5)
- H2BC7 (H2B clustered histone 7)
- HERC1 (HECT and RLD domain containing E3 ubiquitin protein ligase family member 1)
- HIP1R (huntingtin interacting protein 1 related)
- ID1 (inhibitor of DNA binding 1)
- IL1B (interleukin 1 beta)
- ITGA6 (integrin subunit alpha 6)
- ITM2C (integral membrane protein 2C)
- KIF2C (kinesin family member 2C)
- LAMB1 (laminin subunit beta 1)
- LAPTM5 (lysosomal protein transmembrane 5)
- LCN2 (lipocalin 2)
- LYPD1 (LY6/PLAUR domain containing 1)
- MAN1A1 (mannosidase alpha class 1A member 1)
- MECOM (MDS1 and EVI1 complex locus)
- MEF2C (myocyte enhancer factor 2C)
- MYO6 (myosin VI)
- NCAM1 (neural cell adhesion molecule 1)
- NDRG1 (N-myc downstream regulated 1)
- NELL2 (neural EGFL like 2)
- NPTX2 (neuronal pentraxin 2)
- NR4A2 (nuclear receptor subfamily 4 group A member 2)
- NR4A3 (nuclear receptor subfamily 4 group A member 3)
- ODC1 (ornithine decarboxylase 1)
- OSBPL10 (oxysterol binding protein like 10)
- PAPSS2 (3'-phosphoadenosine 5'-phosphosulfate synthase 2)
- PARP8 (poly(ADP-ribose) polymerase family member 8)
- PEG10 (paternally expressed 10)
- PHLDA1 (pleckstrin homology like domain family A member 1)
- PITPNC1 (phosphatidylinositol transfer protein cytoplasmic 1)
- PRKAR2B (protein kinase cAMP-dependent type II regulatory subunit beta)
- PRKCB (protein kinase C beta)
- RAB31 (RAB31, member RAS oncogene family)
- RARRES1 (retinoic acid receptor responder 1)
- RGS10 (regulator of G protein signaling 10)
- RGS2 (regulator of G protein signaling 2)
- RUNX3 (RUNX family transcription factor 3)
- SAT1 (spermidine/spermine N1-acetyltransferase 1)
- SGPP1 (sphingosine-1-phosphate phosphatase 1)
- SLC12A2 (solute carrier family 12 member 2)
- SLC1A1 (solute carrier family 1 member 1)
- SPON1 (spondin 1)
- STXBP1 (syntaxin binding protein 1)
- TFAP2A (transcription factor AP-2 alpha)
- TFF1 (trefoil factor 1)
- TIAM1 (TIAM Rac1 associated GEF 1)
- TNFRSF21 (TNF receptor superfamily member 21)
- TOB1 (transducer of ERBB2, 1)
- TSPAN13 (tetraspanin 13)
- TUBB2B (tubulin beta 2B class IIb)
- VNN1 (vanin 1)
- VNN2 (vanin 2)
- WDR19 (WD repeat domain 19)
- ZCCHC14 (zinc finger CCHC-type containing 14)
- ZNF318 (zinc finger protein 318)

Down-regulated or lower (100):
ADGRG1, AK4, ALDH3A1, APOD, AQP3, ASNS, BAZ1A, BBOX1, CA12, CBR3, CCL19, CCL2, CCNE2, CD59, CDH2, CFLAR, CNN1, CST6, CXCL12, CXCL14, CYB5A, CYP1B1, CYTH1, DDAH1, DEFB1,
DEPP1, DHCR7, EDN1, EFEMP1, EGF, EGFR, EIF5A, GBP1, HOPX, ICAM1, IGFBP3, IGFBP5, IGL, IL32, INSIG1, KCNE4, KLF6, KRT14, KRT17, KRT6B, LDLR, LGALS3BP, LY6D, MAFB, MAPK13,
MCM5, MCM6, MFAP4, MGP, MOK, MSMO1, MTHFD2, MYC, NETO2, NFKBIA, NIBAN1, NNT, NOTCH3, NPR3, NREP, NUPR1, OLFML3, PDGFC, PHGDH, PKIG, PNN, POSTN, PRSS23, PTGER3, PYCR1,
RAB25, RAD23B, RBPMS, RPS4Y1, S100A11, SERPINB2, SFN, SFRP1, SH3YL1, SLC16A7, SLC27A2, SLC39A6, SORBS3, SOX4, STC2, TACSTD2, TFPI, TGFBI, TM4SF1, TNFAIP2, TNS1, TSC22D3, TXNDC9, VCAM1, XBP1

Set: LJP006 HA1E 24H-BI-2536-0.37
